Gene list: CRCGN014_HEPG2_3H:D19
Species: Homo sapiens
Database: Harmonizome dataset Carcinogenome Chemical Perturbation Carcinogenicity Signatures
Description: d-mannitol 40.2 um perturbation at 3 h in HEPG2 (Carcinogenome)
Set type: small molecule perturbation
Association: gene-small molecule perturbation associations by differential expression of gene following small molecule perturbation
Measurement: gene expression by L1000 assay

Increased expression (29):
- UBQLN2 (ubiquilin 2)
- IKBKE (inhibitor of nuclear factor kappa B kinase subunit epsilon)
- LSR (lipolysis stimulated lipoprotein receptor)
- MCOLN1 (mucolipin TRP cation channel 1)
- ST3GAL5 (ST3 beta-galactoside alpha-2,3-sialyltransferase 5)
- PRR15L (proline rich 15 like)
- LCN2 (lipocalin 2)
- CXCL2 (C-X-C motif chemokine ligand 2)
- RRS1 (regulator of ribosome synthesis 1)
- C5 (complement C5)
- HOXA10 (homeobox A10)
- IKZF1 (IKAROS family zinc finger 1)
- ALAS1 (5'-aminolevulinate synthase 1)
- KIF20A (kinesin family member 20A)
- MLLT11 (MLLT11 transcription factor 7 cofactor)
- NUDT9 (nudix hydrolase 9)
- VGLL4 (vestigial like family member 4)
- EZH2 (enhancer of zeste 2 polycomb repressive complex 2 subunit)
- CYCS (cytochrome c, somatic)
- DDX42 (DEAD-box helicase 42)
- TBP (TATA-box binding protein)
- MAP7 (microtubule associated protein 7)
- ARB2A (ARB2 cotranscriptional regulator A)
- BMP4 (bone morphogenetic protein 4)
- DENND1C (DENN domain containing 1C)
- TERT (telomerase reverse transcriptase)
- IQGAP1 (IQ motif containing GTPase activating protein 1)
- ZAP70 (zeta chain of T cell receptor associated protein kinase 70)
- CETP (cholesteryl ester transfer protein)

Decreased expression (24):
- OXA1L (OXA1L mitochondrial inner membrane insertase)
- ST6GALNAC2 (ST6 N-acetylgalactosaminide alpha-2,6-sialyltransferase 2)
- GNAS (GNAS complex locus)
- PRPF4 (pre-mRNA splicing tri-snRNP complex factor PRPF4)
- SLC35F2 (solute carrier family 35 member F2)
- PPP2R5E (protein phosphatase 2 regulatory subunit B'epsilon)
- KDM3A (lysine demethylase 3A)
- DHRS7 (dehydrogenase/reductase 7)
- NRIP1 (nuclear receptor interacting protein 1)
- HSD17B11 (hydroxysteroid 17-beta dehydrogenase 11)
- ZMIZ1 (zinc finger MIZ-type containing 1)
- DNM1L (dynamin 1L)
- ZNF586 (zinc finger protein 586)
- CDC20 (cell division cycle 20)
- CASP7 (caspase 7)
- FASTKD5 (FASTK mitochondrial RNA regulator 5)
- PARP2 (poly(ADP-ribose) polymerase 2)
- TLE1 (TLE family member 1, transcriptional corepressor)
- HAT1 (histone acetyltransferase 1)
- TLCD3A (TLC domain containing 3A)
- WASHC4 (WASH complex subunit 4)
- TXNDC9 (thioredoxin domain containing 9)
- LOC124907782 (dual specificity protein phosphatase 22)
- CCNB1 (cyclin B1)
